# Perturb_4963_KO_SLC35F2_SRP188942

Organism: Homo sapiens
Source: Harmonizome dataset PerturbAtlas Signatures of Differentially Expressed Genes for Gene Perturbations
Set type: gene perturbation
Association: gene-gene perturbation associations by differential expression of gene A following perturbation of gene B
Measurement: gene expression by RNA-seq

KO perturbation targeting SLC35F2 in embryonic stem cell WA09 cell line (Study accession: SRP188942) (PerturbAtlas)

Decreased expression (1):
- SCGB3A2 (secretoglobin family 3A member 2)
